Organism: Homo sapiens
Source: Enrichr library RNAseq Automatic GEO Signatures Human
Set type: genes differentially expressed between conditions of a GEO RNA-seq study

Up-regulated or higher (250):
PTPN12, HYCC1, DGKQ, RGS2, ACAP3, AC002398.9, NDRG1, PCYOX1, SIRT1, TM7SF2, VPS16, RCBTB1, NOTCH3, SPAG9, CAPRIN2, MAP1LC3B, ZNF506, H2BC18, WDR91, CORO1C, FOCAD, HERC2P2, IMPDH2, LTA4H, TRAPPC14,
STK3, H3C4, ADI1, PPM1K, GSKIP, SPTAN1, H1-10, SRGAP2C, DOCK4, ZNF699, ECE1, ZNF66, NMT2, PCBP3, APAF1, CYP2R1, RP11-326A19.5, ERMAP, BPHL, SESN1, ZYG11B, WDR26, MXD1, ZNF347, HERC1,
TAX1BP3, RIC1, H1-12P, INPP5F, IPO5P1, TTPAL, ZNF117, ZNF10, NXF1, DMXL2, STIMATE-MUSTN1, PNPLA2, TRIM66, PRKACA, MMP24OS, RALGAPA1, SP4, PHLPP2, FLNB, ABCD3, ADAT1, XPC, EPB41L5, CAPN5, UBR3,
FAM220A, FAM149B1, TAF10, CCSAP, IZUMO4, SMIM29, ZBTB25, CDKN2D, DOP1A, MYBL1, MAST4, PPM1L, LNPK, THAP9, ACTN4, HELZ2, MAPK8IP3, MRNIP, FAM53C, PRKAG1, DCXR, SUSD6, ARIH1, SLC60A2, STIM2,
HPCAL1, RP5-1187M17.10, ZFYVE16, ZCCHC2, GLS, YPEL1, SLC2A13, TMEM184B, MCU, SLC2A11, POLG, DNAJC1, OCEL1, PMM1, ZNF789, AASDH, NDST2, RNASEH2C, RYBP, LRTM3, SUN1, MAST2, SLX4, TECPR2, FGFR1,
ASMTL, ADCY10P1, TUBA1A, WSB1, SLC26A6, ZNF83, NFYA, RP11-15H20.8, NCOA3, GSS, CCS, MFSD11, PNPLA8, SH3GLB2, LMO4, WDR47, DAAM1, CFAP70, NEMP2, CYTH1, UNC45A, MKNK1, MMP24, ZNF773, FGFR3,
BNIP3L, CBFA2T2, DGCR2, STRADA, GADD45A, TOR1B, TINF2, USP11, PITRM1, CASTOR3P, CA13, TIPARP, ATG2A, WASHC4, H3-3B, ZNF737, ZC3H10, GARRE1, ZNF280C, CCNYL1, PELI1, ABCA7, TARS3, THAP8, ARHGAP26,
FGD6, RP11-111M22.2, LCMT2, ZER1, STK40, ATP8A1, TAF12, TOM1L2, TIAM1, DAG1, DNAJB4, SESN2, ASAP1, MARK3, NEK9, NEU1, ING1, BBS2, HEXIM1, EIF4EBP2, TBC1D7, ERV3-1, INTS8, USP45, KLC1,
FAM120AOS, CEMIP2, KIF3A, TICRR, NBPF1, NABP1, STAG3, CALM1, RABIF, SCRG1, FAM234A, XPR1, HAUS3, CSRNP2, IDUA, MAP3K9, SAT1, TBC1D3K, TENT4B, CPLANE1, ZNF160, CAT, RCOR1, STRIP2, DOP1B,
IRF7, ADCK5, KIDINS220, FBXW7, GLG1, P3H1, ASB16, KLHL7, RSRP1, MAPKBP1, PLCD3, CHCHD7, NAGK, ITPR1, ZNF18, TSC22D2, CIRBP, BMPR2, MARCKSL1, SMIM14, PDLIM7, ZNF445, TBC1D20, OGDH, LUZP1

Down-regulated or lower (250):
ABI3, ACSL5, ADAMTS10, ADAT2, ADCY7, AFF3, AIF1, ALG3, ALKBH8, AMPD2, AMPD3, ANKRD28, ANTXRLP1, APOBEC3C, ARHGAP30, ARHGAP9, ARHGEF18, ARL4C, ATP9A, BATF, BCAT1, BEND3, BIVM, BTN3A1, CACNA1D,
CAPN15, CARMIL2, CCDC106, CCDC86, CCR7, CCR8, CD1A, CD1B, CD244, CD5, CD84, CD8A, CD96, CEP41, CFAP97, CFTR, CHD3, CLPP, CMPK2, COA7, COMT, CORO1B, CRIP1, CSMD1, CTB-133G6.1,
DCLRE1A, DCTD, DDX60, DENND1B, DENND1C, DNAAF3, DNMT3A, DOK3, DTX3, ECE2, ECPAS, ELOVL6, EVPL, FAH, FAM171A1, FAM216A, FBXO32, FERMT3, FGD3, FLT3LG, FYB1, GBP1, GBP3, GIMAP6, GIMAP7,
GPA33, GPR174, GPR68, GPX7, GRAP2, GTF3C6, HEMGN, HIVEP2, HNRNPA1P21, HPS4, ICOS, IFRD2, IKBKE, IKZF2, IKZF3, IL12RB1, IL2RB, IL9R, INPP4B, IPCEF1, IPO8, IQGAP2, IRAK1, ISOC2, ITGB2,
JADE2, KCNJ11, KCNN4, KIF1A, KLHL3, LAT, LAX1, LCK, LCP2, LDLRAD4, LIME1, LIMS2, LIN28B, LRFN1, LRFN4, LSP1, LTB, LY6E, LYL1, MAP4K1, MAPK3, MDFI, METAP1D, MFNG, MGAT3,
MICALL1, MLKL, MLLT6, MMACHC, MON1A, MRPL3, MRPS15, MTFP1, MTHFD1L, MTMR2, MYC, MYO5C, MYT1, NAGPA, NCALD, NDST3, NDUFB10, NELFCD, NME1, NOP16, NRROS, NSMAF, NTHL1, OAS2, OAS3,
OCIAD2, OSM, P2RX5, P4HTM, PALM2AKAP2, PARP8, PECAM1, PEMT, PHF11, PHF19, PKN3, PLAC8, PLIN2, POLR1B, PPIL1, PPP1R14B, PRKACB, PRKAR1B, PRKCH, PRR5L, PSMB8, PTPA, PTPN22, PTPN3, PTPN6,
PTPN7, PVRIG, PWWP2B, RASGRP2, RASSF5, RCN1, RGS14, RGS3, RIN3, RNF125, RNF214, RRS1, RTP4, SAMD10, SARDH, SASH3, SCN2A, SEC31B, SELL, SELPLG, SEPTIN8, SFXN4, SH2D1A, SIT1, SLA,
SLA2, SLC38A5, SLC4A4, SMARCAL1, SMYD5, SORBS3, SORD2P, SPON2, STING1, STRA6, SULT1A1, SUSD4, TBC1D10C, TESC, TFAP4, TFEC, TMEM229B, TMEM72, TNFRSF14, TRIM14, TRIM47, TRIP6, TRPM2, TRPV2, TSHR,
TTC16, TTC24, TTC27, TYRO3, TYW3, UBASH3A, UBASH3B, UBE2E1, UBL4A, UNC13D, UNC5C, UTP25, VPS35L, WDR46, WIPF1, WT1, ZAP70, ZBTB2, ZFP37, ZHX2, ZNF32, ZNF618, ZNF621, ZNF689, ZNF787

Set: Total All-Sil Jq1 Inhibition GSE110634 1
Study: GSE110634
